# CRY1

Organism: Homo sapiens
Source: CM4AI KOLF21J CRISPRi Gene Perturbation Atlas, Harmonizome

Up-regulated genes (215):
ABCG4, SPRR2F, CATSPERZ, IP6K1, GADL1, TIMM9, NDP, TUBB1, KCNA5, MYO6, RAB7B, CCER2, TMC8, RNASE11, AKNA, EHF, C1QTNF9, NCBP2L, SELL, MPL, FABP12, TMED10, LMAN1L, TYROBP, GOLGA8K,
NEU4, APRT, CD48, MAP1LC3B, CRB1, TAMM41, GBX2, CCN5, ANGPTL3, CDHR5, GATA1, KRT222, KLHL41, MAP3K13, TAF1, IL15RA, ABCC11, THTPA, GPT, CIAO2B, LMOD1, FAM220A, ERVW-1, ZNF646, SIKE1,
DRC5, PLVAP, HYDIN, CRHR1, PRAP1, PLPPR4, ABCC12, GNA15, CALR3, APOBEC3H, PRIMPOL, PNMA8B, IQCC, PDZRN4, HELT, ALOX15, RGL2, SLC12A8, H4C11, CATIP, SEPTIN12, CDKN2A, GPR52, CYP2A6, MT1M,
MS4A18, SASH3, PAN3, SLC7A9, SPINT4, FGF23, ZFP41, CITED1, PRDM1, MKRN3, TMEM82, PHOSPHO2-KLHL23, CSF3R, SIDT1, LMX1A, RS1, FAM9C, CNGB1, PTPRZ1, SSMEM1, SIM2, PRDM7, DCT, PTGER1, SPON2,
PRSS36, SLC17A2, GPRC5D, AGR2, FGF7, ALOX5AP, NSG1, GATA4, RSPO3, RNF17, OTOR, CLCA4, INCA1, ERFL, CXCL13, KCNE3, LRRN4CL, DUOXA1, TNFSF4, SPOPL, CARNS1, SPINK6, OR8D4, SLC6A6, ING5,
FAM90A1, PLA1A, LEFTY2, MTRFR, MAP3K19, PADI3, MRPL14, SLC38A11, P2RX6, H2BW2, NAPSA, DYNAP, CDIPT, GPR146, ASB15, BCL9, FXYD2, RSPH10B2, ADH1B, TPPP2, RBM4B, SIGLEC9, DPCD, AVPR1A, SLC39A5,
RFX6, THBD, ZSCAN5B, LHX6, SLCO1B3, MPP4, MEPE, KIF2A, ATP13A4, CEP78, AVP, JARID2, DCSTAMP, DMRTC1, ETV2, SQOR, UTS2R, CD5L, IL31RA, PDK4, PRICKLE4, NIPSNAP3B, LOC124900192, GFRA3, LY86,
MS4A4E, KLK10, NDUFB3, FBXL22, ADTRP, DMRTB1, UCHL5, CMPK2, ASB4, SOSTDC1, HNF4A, ADRB2, GIPC3, DRD5, HDDC2, LIPF, BCL2L15, SP7, B4GALNT2, CARD9, MAB21L4, CHRD, CBLIF, HAO2, MAGED4,
SLC13A2, CLRN1, SNX4, MEGF10, IGSF22, GBP4, LECT2, KLHL6, HSF4, DHX29, C1orf162, UTS2B, DNAH2, CD101, MEIS1
